Gene set: Genes Up-Regulated By 0.32 Mg/Kg PDE10A Inhibitor In Cortex Of HdhQ175 Mice GSE89505
Species: Mus musculus
Database: Enrichr library HDSigDB Mouse 2021
Study: GSE89505
Set type: gene signatures collected for Huntington's disease research
Resource: https://www.hdinhd.org/

Genes (36):
Aoah, Bdh2, Bst1, Ccer1, Dmbx1, Efcab10, Gbx2, Gchfr, Gucy1a2, Hjv, Hsd17b14, Il1rn, Il22ra1, Itk, Kctd16, Lefty2, Lnpep, Lsm7, Majin, Mns1, Mtfr2, Nat1, Nox4, Odad2, Pla2g2d,
Rd3l, Shcbp1, Six1, Slc28a1, Slc6a16, Tcfl5, Tmigd1, Tnni2, Triml2, Ubash3a, Xkr4
